GSK1059615_SW 900
Homo sapiens, Harmonizome dataset Tahoe Therapeutics Tahoe 100M Perturbation Atlas

GSK1059615 perturbation in SW 900 cell line (Tahoe Therapeutics)

Set type: drug perturbation
Association: gene-drug perturbation associations by differential expression of gene following drug perturbation
Measurement: gene expression by RNA-seq

Increased expression (100):
EXT1 ZSWIM6 STC2 NRG1 HERC4 FTH1 ZCCHC7 EFNA5 AKAP9 PHLDA1 P4HB SQSTM1 INTS6 GLIS3 GOLGB1 APLP2 AEBP2 SEMA4A VPS13B RASAL2 ZBTB20 SYT1 PALLD PDLIM5 VEGFA
FOS HIVEP2 RAI14 ANKRD28 LIMCH1 USP34 GPATCH2L TBC1D8 GBE1 SFTPA2 CRIM1 ABL2 NR3C1 AGPAT4 N4BP2L2 MAPKAPK2 NFATC2 CAMK1D MRPS6 NTN4 TTC3 CUX1 AHI1 FBN1 AKAP12
LRRC23 ADIPOR2 SAMD4A LOXL2 ATF6 PDE4D MMAB EGFR CDK13 TNS3 ERC1 GPC6 ERRFI1 ARIH1 UBAP2 FNIP1 UBXN4 GFPT1 ZFYVE16 ERN1 SEC31A SPDYA BICD1 TCIM TMF1
AHRR DSCAM CDH11 HIPK2 TAS2R14 RALGPS2 COG6 WNK1 SND1 RANBP17 CPEB4 ASH1L DUSP16 LYST C6orf62 DOCK5 NFE2L1 SFPQ RFX2 KSR1 POU2F2 SIRT1 NBEA PTGS2 PGM3

Decreased expression (100):
GAPDH NAMPT HSPA5 CXCL8 MT2A HIF1A PTMA VIM ERO1A TPT1 ZNF292 IER3 H1-0 RBPJ TMSB10 HLA-B FTL RPS6 MAP4K4 CYP1B1 RICTOR YWHAZ MARCHF6 RPL12 NDRG1
EPS8 PSMD14 ASPH PTK2 RPL35A RPS24 OGA NUCKS1 RNF145 MKI67 SEPTIN7 MAP3K2 RPLP1 TMSB4X NEK7 ELL2 RPS19 HNRNPH1 PELO S100A10 NAP1L1 RAD21 FAM13A MAP4K5 RPL26
RHEB PGK1 RPS21 YBX3 PLEKHB2 WDR45B HNRNPA2B1 RPL34 LCORL S100A6 RPS8 RPS27A SPRED2 ZMYM2 TFPI2 NIPBL HNRNPU AHNAK BHLHE40 FNBP1 KDM3A NPEPPS QKI ANLN WAC
TFG HSP90B1 ITGA1 PPP1CB PNISR RLF SLC25A36 RPL19 RPL23 SPAG9 FHIP1A RTN4 RBM39 CENPF EIF4A1 ARL6IP1 UBR5 WTAP GNAS ITGB1 CALM2 ACTR2 CAPZA1 USP3 TNFRSF10B
